Organism: Homo sapiens
Source: Enrichr library LINCS L1000 Chem Pert
Set type: genes differentially expressed after treatment with a drug or compound
Resource: https://clue.io/

Up-regulated or higher (203):
AASS, ACAA2, ACD, ACTG1, ADAM17, ADCYAP1, ADH5, ADRA1A, AKAP8L, AKR1B1, ALG12, AMHR2, ANGPT2, AOX1, APOOL, ARHGAP33, ARHGAP35, ARHGEF10, ARL6IP1, ATP11A, ATP6V0A1, ATP8B2, AURKA, AVEN, BAHCC1,
BARX1, BBIP1, BBX, BTD, BTG1, BTN2A2, C11orf71, C2CD2L, C3AR1, C5, CACNA1I, CAPG, CAPN11, CAPZA2, CAST, CCDC59, CCL25, CCND2, CCR9, CD44, CD93, CDC40, CDC42, CDC42EP4, CDC45,
CDIPT, CEBPZ, CEP68, CEP76, CFH, CHD8, CHML, CLCNKB, CLIP1, CLU, COPZ1, CPD, CTNNAL1, DDX28, DICER1, DNMT1, DPM2, DTL, DVL1, ECEL1, EGF, EN1, ENDOU, ENSA, EPHX2,
ERAL1, FOXC2, FRS3, GRK6, GTF2E2, H2BC8, HACL2, HAX1, HBB, HCG4B, HIC2, HIGD2A, HINT1, HNF4G, HNRNPA3, HNRNPAB, HSP90B1, HSPH1, IDH3B, IDUA, IER3, IFNA14, IFT122, IFT81, IGHM,
IGHMBP2, IL21R, IPO7, ITGA2B, ITGA5, ITGB1BP1, ITGB5, ITGB6, ITSN1, JPT2, JUN, KIAA0319, KLHL41, LAMA1, LAP3, LDLRAP1, LGR4, LILRB3, LMX1B, LOC145678, LOX, LRTM1, MAB21L1, MAT2A, MBNL1,
MEAK7, MIA2, MICOS10P1, MLNR, MYOZ2, NABP1, NCR3, NEMP1, NEU2, NEUROG3, NFIB, NFKBIB, NPAT, NPTN, NR2E3, NR4A1, NR4A2, NREP, NRG1, NRIP2, NUDT21, OAS2, OGT, OR10H2, OTOF,
PAX4, PBX1, PDGFRA, PGGT1B, PIH1D1, PKLR, PLCE1, PLPBP, PMEPA1, PNLIPRP2, PPP2R1B, PRC1, PRCP, PRDM1, PRKAG2, PRKX, PRPF18, PRPSAP2, PRR16, PSORS1C2, PTK2B, PTMA, PTN, RAB2A, RBMS1,
REEP5, RGS9, RNF19B, SEC63, SH3BP5, SMPD1, SMYD3, SORBS1, SUV39H1, SYNRG, TAF4, TAFAZZIN, TBC1D1, TCP10L3, TCTN1, TGFB2, TLE4, TMPRSS3, TXNRD1, UBQLN2, UGCG, UTP14A, VASP, WASHC3, YME1L1,
ZCCHC24, ZNF10, ZNF586

Down-regulated or lower (313):
AASDHPPT, ABCC6, ABCD1, ABCD2, ABCG1, ABLIM1, ACAA2, ACACB, ACAT1, ACO2, ACOX1, ACRV1, ACVR2B, ADAMTS2, ADCK2, ADO, ADRA1A, ADSL, AFM, AGBL2, AGK, AHCYL2, AICDA, AKR1C1, AKR7A2,
ALAD, ALDH2, ALDH6A1, ALDOC, AMBN, AMDHD2, ANKMY1, AOAH, APOC4, APPBP2, APRT, ARAP2, ARF1, ARHGAP25, ARHGAP28, ARID3B, ARID4B, ARL6IP4, ASAH1, ASB1, ASGR2, ASMT, ATAT1, ATF6, ATIC,
ATP2C1, ATP5MG, ATP6V0A1, ATP6V1D, ATP9A, ATXN1, ATXN7L1, AUH, AZGP1, BABAM2, BACH1, BBS10, BBS9, BCAT1, BCAT2, BCL2L1, BLNK, BLOC1S1, BMP15, BNIP3L, BRCA2, BRD4, BRF1, BTG2, C1GALT1,
C6orf62, CA12, CA14, CACNA1I, CACNA1S, CALCRL, CANX, CAPN9, CAPNS1, CAPRIN1, CASP2, CASP3, CCDC28A, CCDC33, CCDC40, CCL11, CCN2, CCNL1, CCT3, CD3G, CD4, CD6, CDC25B, CDC37, CDK14,
CDK4, CENPM, CHD3, CHD4, CHM, CHTOP, CIITA, CISD1, CLINT1, CLPP, CNN3, CNOT4, CNTLN, COCH, COL1A1, COL4A6, COL5A1, COPB2, COQ8A, COTL1, CPS1, CPSF1, CREB1, CREBBP, CREBZF,
CRIM1, CRYZ, CSH1, CSN3, CSNK1A1, CSTF1, CTAG2, CTNND1, CTSD, CTSH, CUL4A, CUL4B, CXCL3, CXCR1, CYB5B, CYFIP2, CYP20A1, CYP3A43, CYRIB, CYTL1, DAAM2, DAB1, DAXX, DBP, DCN,
DCP1A, DCPS, DDX19A, DDX27, DDX46, DECR1, DEGS1, DENND3, DENR, DLG4, DLGAP5, DNAH17, DNAJA2, DNAJB12, DNAJB5, DNAJC4, DOCK6, DOT1L, DR1, DSP, DTX3, DUS2, DUSP1, DUSP14, DUSP3,
DVL2, DYNLL1, DYRK1B, EDNRB, EFCAB14, ELAVL1, ELK4, EMP1, ERAP1, ERG28, EVC, EWSR1, EXO5, EYA1, F9, FAM114A2, FAM13A, FAM149A, FBRS, FBXO11, FBXW11, FBXW4P1, FCER2, FDFT1, FFAR3,
FGFR2, FH, FKBP8, FLT1, FOLH1, FOXO4, FPR3, FUBP1, FUT9, GABBR2, GABRA4, GABRP, GAP43, GAPDH, GAPVD1, GARNL3, GATA3, GATA4, GATC, GCNT3, GDPD5, GFPT1, GGA1, GGTLC2, GLUD2,
GNA12, GNPAT, GOLGA7, GORASP2, GOSR2, GPD2, GPRC5B, GPX7, GRM1, GRM4, GSTZ1, GTF3C2, H2BC5, H2BC8, HADHA, HADHB, HAND2, HCN2, HDAC3, HDLBP, HESX1, HGF, HIVEP2, HOXD10, HPCAL4,
HROB, HSD17B12, ICAM3, IFNA2, IL1B, IL4R, JMJD6, KAT6A, KCNH1, KHDC4, KIF14, KRT8P12, LINC01558, LIPA, LSR, LYN, MAMLD1, MINDY1, MNAT1, MSH6, MYLK, MYO10, NENF, NNT, NOL3,
NPEPL1, NRAS, NTRK2, PAX8, PCM1, PGAP4, PPAT, PSMB10, PSME2, PTGER4, PUM2, RAB27A, RAB31, RAB3GAP1, RAC2, RAI14, RASA1, RASGRF1, RXYLT1, SATB1, SCARB1, SPAG7, STAT5B, TAOK2, TBXA2R,
TMCO1, TMEM109, TP53BP1, TRAK2, TSR3, TWF2, TXNL4B, USP14, VAPB, VAV3, WIPF2, ZNF274, ZNF451

Gene set: CPC006 MCF7 24H-curcumin-48.0
